Gene list: LJP005 HS578T 3H-NVP-AUY922-10
Species: Homo sapiens
Database: Enrichr library LINCS L1000 Chem Pert
Set type: genes differentially expressed after treatment with a drug or compound
Resource: https://clue.io/

Up-regulated or higher (62):
- AKR1C3 (aldo-keto reductase family 1 member C3)
- ANO1 (anoctamin 1)
- AOC1 (amine oxidase copper containing 1)
- ASNS (asparagine synthetase (glutamine-hydrolyzing))
- BAG3 (BAG cochaperone 3)
- CDK2AP2 (cyclin dependent kinase 2 associated protein 2)
- CDS1 (CDP-diacylglycerol synthase 1)
- CHAC1 (ChaC glutathione specific gamma-glutamylcyclotransferase 1)
- CHORDC1 (cysteine and histidine rich domain containing 1)
- CLIC5 (CLIC family member 5)
- CREG1 (cellular repressor of E1A stimulated genes 1)
- CRELD2 (CRELD disulfide isomerase 2)
- CRISPLD2 (cysteine rich secretory protein LCCL domain containing 2)
- DCN (decorin)
- DDIT3 (DNA damage inducible transcript 3)
- DDIT4 (DNA damage inducible transcript 4)
- DEFB1 (defensin beta 1)
- DNAJB1 (DnaJ heat shock protein family (Hsp40) member B1)
- DNAJB9 (DnaJ heat shock protein family (Hsp40) member B9)
- EFNB2 (ephrin B2)
- ESRP1 (epithelial splicing regulatory protein 1)
- FBLN1 (fibulin 1)
- FKBP11 (FKBP prolyl isomerase 11)
- FXYD3 (FXYD domain containing ion transport regulator 3)
- GUSBP11 (GUSB pseudogene 11)
- HERPUD1 (homocysteine inducible ER protein with ubiquitin like domain 1)
- HMOX1 (heme oxygenase 1)
- HSP90B1 (heat shock protein 90 beta family member 1)
- HSPA1A (heat shock protein family A (Hsp70) member 1A)
- HSPA5 (heat shock protein family A (Hsp70) member 5)
- HSPA6 (heat shock protein family A (Hsp70) member 6)
- HSPA8 (heat shock protein family A (Hsp70) member 8)
- HSPH1 (heat shock protein family H (Hsp110) member 1)
- IFRD1 (interferon related developmental regulator 1)
- KDM2A (lysine demethylase 2A)
- KIF5C (kinesin family member 5C)
- KRT7 (keratin 7)
- LAMA3 (laminin subunit alpha 3)
- LAMP3 (lysosome associated membrane protein 3)
- MANF (mesencephalic astrocyte derived neurotrophic factor)
- MAOB (monoamine oxidase B)
- ME1 (malic enzyme 1)
- ME2 (malic enzyme 2)
- MOCOS (molybdenum cofactor sulfurase)
- MYLK (myosin light chain kinase)
- NFIL3 (nuclear factor, interleukin 3 regulated)
- PAPSS2 (3'-phosphoadenosine 5'-phosphosulfate synthase 2)
- PDGFRA (platelet derived growth factor receptor alpha)
- PDIA4 (protein disulfide isomerase family A member 4)
- PMAIP1 (phorbol-12-myristate-13-acetate-induced protein 1)
- PSAT1 (phosphoserine aminotransferase 1)
- RAD9A (RAD9 checkpoint clamp component A)
- RARRES1 (retinoic acid receptor responder 1)
- RGS2 (regulator of G protein signaling 2)
- SCYL3 (SCY1 like pseudokinase 3)
- SDF2L1 (stromal cell derived factor 2 like 1)
- SFRP1 (secreted frizzled related protein 1)
- TLE4 (TLE family member 4, transcriptional corepressor)
- TRIB3 (tribbles pseudokinase 3)
- TXNIP (thioredoxin interacting protein)
- XIST (X inactive specific transcript)
- YBX3 (Y-box binding protein 3)

Down-regulated or lower (32):
- ARHGDIA (Rho GDP dissociation inhibitor alpha)
- ARHGDIB (Rho GDP dissociation inhibitor beta)
- CCN1 (cellular communication network factor 1)
- CKB (creatine kinase B)
- CREB1 (cAMP responsive element binding protein 1)
- EDN1 (endothelin 1)
- EMP1 (epithelial membrane protein 1)
- ETS2 (ETS proto-oncogene 2, transcription factor)
- FABP4 (fatty acid binding protein 4)
- FOSB (FosB proto-oncogene, AP-1 transcription factor subunit)
- HES1 (hes family bHLH transcription factor 1)
- IER3 (immediate early response 3)
- KRAS (KRas proto-oncogene, GTPase)
- NEFL (neurofilament light chain)
- NFKBIA (NFKB inhibitor alpha)
- NREP (neuronal regeneration related protein)
- NRN1 (neuritin 1)
- NTRK2 (neurotrophic receptor tyrosine kinase 2)
- NUAK1 (NUAK family kinase 1)
- PEG10 (paternally expressed 10)
- PRTN3 (proteinase 3)
- PSRC1 (proline and serine rich coiled-coil 1)
- RFTN1 (raftlin, lipid raft linker 1)
- SCG5 (secretogranin V)
- SERPINB2 (serpin family B member 2)
- SNAP25 (synaptosome associated protein 25)
- SORBS3 (sorbin and SH3 domain containing 3)
- TIPARP (TCDD inducible poly(ADP-ribose) polymerase)
- TLN1 (talin 1)
- WEE1 (WEE1 G2 checkpoint kinase)
- YWHAE (tyrosine 3-monooxygenase/tryptophan 5-monooxygenase activation protein epsilon)
- ZYX (zyxin)
